Gene set: Rna-Sequencing E12 Itgb1 Pituitaries GSE89171 1
Species: Mus musculus
Database: Enrichr library RNAseq Automatic GEO Signatures Mouse
Study: GSE89171
Set type: genes differentially expressed between conditions of a GEO RNA-seq study

Up-regulated or higher (250):
Abi1, Ablim1, Acp1, Adnp, Akt1s1, Amd-ps3, Ankmy2, Antxr2, Arfip1, Arl4c, Asf1b, Astn1, Atad2b, Atg2b, Atn1, Atp2a2, Atxn2l, Bag6, Bahcc1, Bcr, Brd4, Cacnb3, Capza1-ps1, Cdh6, Cherp,
Chm, Ckap2, Ckap2l, Col2a1, Ctdp1, Cwf19l1, Dcn, Ddx3y, Dgkk, Dhx32, Efna5, Eif2s3y, Eif4a-ps4, Enc1, Enox2, Epn1, Epn2, Etv5, Extl3, Fam114a2, Fam53c, Fez2, Fgf10, Fhip2a, Fig4,
Flii, Fndc3b, Fndc3c1, Foxd1, Fut8, Fzd5, Fzd8, Galnt16, Gap43, Gemin5, Gja1, Gldc, Gli3, Glis2, Gm10145, Gm10171, Gm10240, Gm10273, Gm13370, GM20721, GM21732, Gm2897, Gm4459, Gm4767, Gm5446,
Gm6863, Gm8186, Gm8741, Gosr1, Gpc4, Grb2, Grina, Gspt1, Gtf3c3, Gucy1a2, H1f10, Hapstr1, Hba-a2, Heatr5b, Herpud1, Herpud2, Hmga1b, Homer3, Hvcn1, Id4, Idh1, Ier5, Ift70a1, Ildr2, Irf2bpl,
Irgq, Islr2, Isyna1, Itgb1, Itprid2, Jak2, Jam3, Katnbl1, Kcnc2, Kcnj12, Kctd17, Kdm6b, Kif1a, Kirrel1, Lhx2, Lipa, Lpar1, Lpar4, Lrp12, Lrp2, Lsm7, Mamdc2, Map2, Map3k11, Map7d1,
Map7d2, Mark1, Mcam, Mcf2, Mettl3, Mgat4b, Mllt1, Mn1, Mta2, Mtmr6, Myo16, Nampt, Ncoa4, Ncor2, Ndufa12, Neu1, Niban2, Npnt, Sf1, Nxn, Otulin, Otx2, P3h4, Pacs1, Pakap,
Pax1, Pcdhgb2, Pdlim5, Pgap6, Phf13, Phf2, Pknox2, Pla2g7, Plagl1, Plekhg2, Ppp1ccb, Ppwd1, Prelid3b, Prepl, Prkacb, Rax, Prnd, Cap1, Lars1, Rap2c, Rasa3, Rnaset2b, Rpl27-ps3, Rpl30-ps10, Rras2,
Rtn1, S100a16, Sap30l, Scube1, Scyl1, Sec23b, Sec24d, Selenop, Sesn1, Sez6, Sh3bp4, Sh3gl1, Sh3pxd2b, Six3, Dda1, Slc39a11, Slc48a1, Slc9a1, Slitrk5, Smim19, Smpd1, Smurf2, Snap29, Sorcs1, Sos1,
Sox3, Sox6, Sox9, Spata13, Spon1, Spred1, Sufu, Syde1, Tab2, Tars1, Tasor2, Tbx2, Tbx3, Tgfbi, Thbs1, Tiparp, Tjap1, Tle4, Tmem127, Tmem170, Tmem254, Tmtc2, Tril, Tubb6, Ubap2,
Ube2d2a, Ulk2, Usp49, Vcpip1, Vhl, Vim, Vps13a, Wasf2, Wdr86, Ykt6, Zbtb18, Zc4h2, Zcchc18, Zfp1009, Zfp362, Zfp36l2, Zfp738, Zfp790, Zfp955b, Zmiz2, Zmym1, Zpr1, Zswim6, Zxda, Zyx

Down-regulated or lower (250):
Tinagl1, GM11168, Zfp940, Pigv, Cimip5, Anapc16, Gtpbp6, Gm9964, AC149090.1, Slc28a3, Trim12a, Kcnq3, Rpl39-ps1, Oscp1, Chchd2l2, Vmn2r55, Gm45015, Pierce2, Spring1, Zfp11, GM10721, Reg2, Chmp4c, Acer2, Maip1,
Nmrk1, GM10722, LTO1, Tmem181b-ps, E2f7, Sp110-ps1, Herc6, Gm6750, Gm21035, Gm3411, Tepsin, Amy2a5, Tcte2, Ndrg1, G430049J08Rik, Cars2, Adarb2, Gm42718, 5730480H06Rik, Frrs1, Xrcc4, Dynlt1c, Gm10175, Rdh1, Dgke,
Lpl, Garnl3, Gm8050, Ttn, Gpr26, Rtp3, AC244694.1, Gm10163, Maoa, GM21738, Nmnat1, Gm18294, Fmn1, Gm17205, Gm5380, Acss3, Cyb561d1, 4930512M02Rik, AC140365.1, Vmn2r129, Caps2, Crx, Gm44715, Gm43960, Gm14288,
Idua, Rfxank, Bbs5, Gstm1, Utp23, Ces2b, Zfp235, Ppm1k, Camkk2, Tpk1, Pign, GM10720, Ptpre, Traf2, Wdr17, Tstd3, Cep19, Gm3052, Cnr2, Cd9, Ryr1, Zfp229, Gm14443, Paqr3, Psg23,
Supt7l, Ppil3, D130007C19Rik, Krt7, Gm44578, 1700128F08Rik, Dnajb11, E030030I06Rik, Tc2n, Potefam3a, Eef2kmt, RP23-313J14.7, Vmn2r-ps54, Scarb1, Fastkd1, Slc7a11, Polq, Amdhd2, AC182748.2, Traf5, Sirt7, Prl8a1, Mid1, Gm4366, Mri1,
Pramel52-ps, Alg6, Gemin2, Gm8775, Veph1, Hacd1, Eif4ebp1, Pcdh15, Or51ab3, Ftl1-ps1, Frg1, Plp2rt, Ppp1r3f, AC132444.6, Rpia, Pot1b, Gm9776, Lcp1, Churc1, Gm21103, Setd4, Fam107a, Cwc25, Cd209c, Gm18716,
Il6ra, Hsd3b2, Xkrx, Isy1, Tbrg4, Zfp976, Psg16, Cybrd1, Skap2, Rpl36a-ps2, Rexo5, H2-Q7, Gm57858, Drc4, Rpl10a-ps1, Gm5316, Gm6211, Gm17828, Zfp28, Pmf1, Mterf3, Dtd2, Vsig10, Coq7, GM21897,
Kcnk6, Gm20708, Xkr8, Ten1, Spc24, Herc3, Ugt3a1, Gal3st2, Faah, Spock3, Gm14735, Gm15725, Grk4, Bud23, Ncam2, Casp4, Samd4, Serhl, F830016B08Rik, Spic, Mrpl51, Zfp459, Sdccag8, Mmp12, Rpl19-ps11,
Klhl20, Gapdhrt, Dph5, GM10717, Sumf2, Gm28042, GM17555, GM10715, BC026585, Tbx4, Txndc16, Terf1, Prkcq, Neu3, Gm14226, Il5ra, Atp6-ps, A630073D07Rik, Neurl3, Hook2, Gm2011, Gm44984, Mpv17, GM21833, Gm20449,
Vamp1, Sp110, Slc43a1, GM21750, Zfp773, Gin1, Lypd1, Dnah1, GM17535, Mroh2a, Zfp600, Tmem267, Gm2316, Gm10146, Nsl1, Yars1, Ybey, Grin1, Abcd2, Il11, Stx19, Larp1b, Uba1y, Cmah, Gm29666
